Gene set: XRCC2
Organism: Homo sapiens
Source: Harmonizome dataset CM4AI KOLF21J CRISPRi Gene Perturbation Atlas
Set type: gene perturbation
Association: gene-gene perturbation associations by differential expression of gene A following perturbation of gene B
Measurement: gene expression by RNA-seq
X-ray repair complementing defective repair in Chinese hamster cells 2. This gene encodes a member of the RecA/Rad51-related protein family that participates in homologous recombination to maintain chromosome stability and repair DNA damage. This gene is involved in the repair of DNA double-strand breaks by homologous recombination and it functionally complements Chinese hamster irs1, a repair-deficient mutant that exhibits hypersensitivity to a number of different DNA-damaging agents. [provided by RefSeq, Jul 2008] (NCBI Entrez Gene Database, 7516)

Increased expression (238):
RAET1E, CD19, SPINK6, CYP2E1, TMEM176B, ZEB2, RASSF10, AADACL3, SLC22A13, LILRB3, NFAM1, SLC46A3, PI16, ZNF98, NRN1, OVGP1, GJA9, SLFN11, LY86, MYBPHL, BTN3A3, LAX1, FAM167A, SLC30A2, GABRA6,
PECAM1, ZNF804B, NR4A3, TLDC2, CNDP1, FAM81B, ZC2HC1B, AMPD1, MS4A12, TMEM88, NKPD1, GPAT2, SLC22A7, GFI1, RFPL2, BIRC3, SFTPC, OXCT2, LRRIQ4, GNRHR, IL2RA, ATOH8, SPHK1, IL37, SPDYE6,
CIMIP7, HAO2, ALDOB, RAG2, CYP21A2, ALX1, ADGRG7, ACER1, SPI1, CYP2C8, ACSL5, ELFN2, TMEM271, SPEGNB, LITAFD, ZNF593OS, CFAP97D2, H4C14, MINDY4B, GLYATL1B, SPATA46, TBXT, GUCY1A1, IMPG2, ARMCX5-GPRASP2,
FAM228B, TNFRSF19, CCDC17, C1orf87, ARL5C, DMP1, PRB3, MTNR1B, CAPN14, SCRG1, ACTL10, FAM43B, AKR1D1, GATA3, OSTN, RNF183, CNTN6, LRRN4CL, GDF6, RGS22, CCDC121, PDE1B, FCER2, CPNE6, GPRC5D,
CPA2, BRDT, LRRC43, ENDOU, KLK4, DYTN, GBA3, FSHR, SMPX, ABCB1, CHRFAM7A, RBM24, ANKRD53, SCNN1D, RORC, DMRT1, BOLL, NT5C1A, SLC22A24, PAGE4, SH2D4B, SLC6A12, OLFML1, CAMK2B, MAMLD1,
FIBIN, RTBDN, ANKRD63, CTAGE9, DRD5, APBB1IP, RSPH10B2, CST1, LCT, LCNL1, CCL19, IL40, ACSM1, CD8B, FKBP1C, LRRN4, DMRTC1, SYTL4, BIN2, C11orf97, CD8A, TMEM86A, GJC2, GOLGA8T, MMP12,
MMP10, PPP1R3A, ITGAL, GRIK3, AMDHD2, SPNS3, CIB4, PATE2, POU3F2, SP100, PSG3, DAND5, IGLL1, VTCN1, PENK, MT1M, LGALS12, ERVV-2, KCNA1, PPP1R27, DEFB134, LYSMD3, IFI16, TAB1, SIX5,
OLFM2, FGFR1OP2, UBA52, CENPL, HPCA, KHDC1, ALG11, PLA2G4B, ERN1, LRRC8B, DRC2, CD72, NUDC, PCDH7, MPPE1, MRLN, RRS1, C11orf71, CASS4, GP1BA, CACNG3, SUSD5, ANKRD18B, CDH26, CSMD3,
TMEM183A, SPAST, SLC9A8, MOG, CD28, CCKBR, PPIF, TRIM27, CHST2, C19orf84, ZNF177, WIPI2, RTN4, DPPA5, PRTG, TDRD3, UIMC1, DEPTOR, SERHL2, ZBTB8B, KLHL2, DIP2B, GLDN, TMEM167B, TK1,
OTUD4, TUT4, F2R, IRAK1BP1, RNF166, RFX8, GTF2B, GABRB3, CTDNEP1, GXYLT2, SEMA3E, CCDC149, COMMD1

Decreased expression (100):
- RSPH10B (radial spoke head 10 homolog B)
- MYOT (myotilin)
- DGCR6 (DiGeorge syndrome critical region gene 6)
- LGALS7B (galectin 7B)
- RGS11 (regulator of G protein signaling 11)
- CTF1 (cardiotrophin 1)
- KLHL31 (kelch like family member 31)
- SYCP2 (synaptonemal complex protein 2)
- HRH1 (histamine receptor H1)
- PRICKLE3 (prickle planar cell polarity protein 3)
- APLN (apelin)
- SLC16A8 (solute carrier family 16 member 8)
- CCDC83 (coiled-coil domain containing 83)
- ZNF774 (zinc finger protein 774)
- RSPH6A (radial spoke head 6 homolog A)
- SPDYE16 (speedy/RINGO cell cycle regulator family member E16)
- MMD2 (monocyte to macrophage differentiation associated 2)
- ERICH6B (glutamate rich 6B)
- LRRC26 (leucine rich repeat containing 26)
- LOC107985101 (uncharacterized LOC107985101)
- ADAP1 (ArfGAP with dual PH domains 1)
- DNAI7 (dynein axonemal intermediate chain 7)
- GDPD3 (glycerophosphodiester phosphodiesterase domain containing 3)
- AQP11 (aquaporin 11)
- EPHA5 (EPH receptor A5)
- LOC122539214 (Zinc finger protein LOC122539214)
- CNGB3 (cyclic nucleotide gated channel subunit beta 3)
- LOC112694756 (uncharaterized LOC112694756)
- CCDC9B (coiled-coil domain containing 9B)
- ABCA2 (ATP binding cassette subfamily A member 2)
- SLC2A7 (solute carrier family 2 member 7)
- APOL6 (apolipoprotein L6)
- ZNF445 (zinc finger protein 445)
- CCDC15 (coiled-coil domain containing 15)
- PTCH2 (patched 2)
- KAT5 (lysine acetyltransferase 5)
- CA13 (carbonic anhydrase 13)
- ADD3 (adducin 3)
- R3HCC1 (R3H domain and coiled-coil containing 1)
- VSIG10L (V-set and immunoglobulin domain containing 10 like)
- MAK (male germ cell associated kinase)
- H4C2 (H4 clustered histone 2)
- SPATA24 (spermatogenesis associated 24)
- SDE2 (spliceosome associated SDE2)
- ENOX1 (ecto-NOX disulfide-thiol exchanger 1)
- CNOT11 (CCR4-NOT transcription complex subunit 11)
- TMEM14B (transmembrane protein 14B)
- XRCC2 (X-ray repair cross complementing 2)
- HBS1L (HBS1 like translational GTPase)
- TNFAIP8 (TNF alpha induced protein 8)
- JUN (Jun proto-oncogene, AP-1 transcription factor subunit)
- TIRAP (TIR domain containing adaptor protein)
- INHBE (inhibin subunit beta E)
- NFKB2 (nuclear factor kappa B subunit 2)
- RAB31 (RAB31, member RAS oncogene family)
- ENTPD7 (ectonucleoside triphosphate diphosphohydrolase 7)
- RAB11FIP2 (RAB11 family interacting protein 2)
- PAK1IP1 (PAK1 interacting protein 1)
- ENHO (energy homeostasis associated)
- MRPS18B (mitochondrial ribosomal protein S18B)
- C2 (complement C2)
- EIF2S2 (eukaryotic translation initiation factor 2 subunit beta)
- ELMO2 (engulfment and cell motility 2)
- SIAE (sialic acid acetylesterase)
- SLC47A2 (solute carrier family 47 member 2)
- RRH (retinal pigment epithelium-derived rhodopsin homolog)
- CD52 (CD52 molecule)
- PCDHGB6 (protocadherin gamma subfamily B, 6)
- TMSB15C (thymosin beta 15C)
- NPIPA5 (nuclear pore complex interacting protein family member A5)
- ITLN2 (intelectin 2)
- CHRM2 (cholinergic receptor muscarinic 2)
- EIF3L (eukaryotic translation initiation factor 3 subunit L)
- HIP1R (huntingtin interacting protein 1 related)
- TMEM221 (transmembrane protein 221)
- ZSCAN20 (zinc finger and SCAN domain containing 20)
- PDCD2 (programmed cell death 2)
- ABHD17A (abhydrolase domain containing 17A, depalmitoylase)
- DDX6 (DEAD-box helicase 6)
- CAMK2N2 (calcium/calmodulin dependent protein kinase II inhibitor 2)
- PEX11B (peroxisomal biogenesis factor 11 beta)
- DLL3 (delta like canonical Notch ligand 3)
- NPW (neuropeptide W)
- RAD54L2 (RAD54 like 2)
- NUP88 (nucleoporin 88)
- RANGRF (RAN guanine nucleotide release factor)
- CRTC2 (CREB regulated transcription coactivator 2)
- DCAF17 (DDB1 and CUL4 associated factor 17)
- ESR2 (estrogen receptor 2)
- DDX39A (DExD-box helicase 39A)
- PTPRE (protein tyrosine phosphatase receptor type E)
- AGAP3 (ArfGAP with GTPase domain, ankyrin repeat and PH domain 3)
- SCAMP1 (secretory carrier membrane protein 1)
- RAD17 (RAD17 checkpoint clamp loader component)
- BCAS4 (breast carcinoma amplified sequence 4)
- TOP2B (DNA topoisomerase II beta)
- TUBGCP6 (tubulin gamma complex component 6)
- SPDYE18 (speedy/RINGO cell cycle regulator family member E18)
- DEPDC1 (DEP domain containing 1)
- YEATS4 (YEATS domain containing 4)
